Gene list: LJP009 HA1E 24H-GSK-2334470-10
Species: Homo sapiens
Database: Enrichr library LINCS L1000 Chem Pert
Set type: genes differentially expressed after treatment with a drug or compound
Resource: https://clue.io/

Up-regulated or higher (45):
ACVR1B ADGRF5 ASPN CEBPB CHI3L1 DHCR7 DHRS3 DKK1 EPS8 FDFT1 FDPS GAS6 HMGCS1 HOXA5 ID4 IFRD2 IGFBP5 IMPA2 IQGAP1 IRS2 LDLR LGALS3 LIMCH1 MAFB MINDY1
MSMO1 MTMR11 MXRA5 NQO1 NR1H2 NR2F1 PLSCR4 PTX3 RPS5 SAT1 SCGB2A2 SFRP4 SLC38A2 SLIT2 SPON1 SPRED2 SQLE SULF1 TMT1A TSC22D1

Down-regulated or lower (57):
ACKR3, ADAMDEC1, AK4, ALDH1A1, ALOX5AP, ARHGDIB, BAG3, BIRC3, BNIP3, BZW2, CA12, CCL5, CCND2, COCH, COL9A3, CST7, CYTL1, DNAJB6, EGLN3, ELF5, FABP5, FAM162A, FHL1, G3BP1, GGH,
GPATCH8, GPI, H2AZ1, HK2, HOMER2, IGFBP3, IGL, JCHAIN, JMJD6, KDELR2, KIT, KMO, KRT13, LTF, MAGEA3, MAGEA6, MMP12, MXRA7, NKG7, NKX3-1, PLP1, PPIB, PRAME, S100A9, S100P,
SERPINE1, SLC16A3, SLC2A1, SLC7A5, SRGN, TSPAN13, ZMYM2
